Organism: Homo sapiens
Source: Harmonizome dataset Tahoe Therapeutics Tahoe 100M Perturbation Atlas
Set type: drug perturbation
Association: gene-drug perturbation associations by differential expression of gene following drug perturbation
Measurement: gene expression by RNA-seq

Increased expression (100):
- RPS6 (ribosomal protein S6)
- RPS12 (ribosomal protein S12)
- RPS3 (ribosomal protein S3)
- RPS8 (ribosomal protein S8)
- RPL35A (ribosomal protein L35a)
- RPL37A (ribosomal protein L37a)
- HSP90AB1 (heat shock protein 90 alpha family class B member 1)
- RPL23 (ribosomal protein L23)
- NKD1 (NKD inhibitor of Wnt signaling pathway 1)
- RPL36A (ribosomal protein L36a)
- RPL26 (ribosomal protein L26)
- VIM (vimentin)
- SEMA3A (semaphorin 3A)
- HSP90B1 (heat shock protein 90 beta family member 1)
- RPS19 (ribosomal protein S19)
- RPS25 (ribosomal protein S25)
- RPLP1 (ribosomal protein lateral stalk subunit P1)
- RPLP2 (ribosomal protein lateral stalk subunit P2)
- RPL31 (ribosomal protein L31)
- RPS17 (ribosomal protein S17)
- RPL37 (ribosomal protein L37)
- RPL11 (ribosomal protein L11)
- RPL12 (ribosomal protein L12)
- MT2A (metallothionein 2A)
- RPS14 (ribosomal protein S14)
- CD46 (CD46 molecule)
- AOPEP (aminopeptidase O (putative))
- RASSF6 (Ras association domain family member 6)
- TXNIP (thioredoxin interacting protein)
- TGFBR2 (transforming growth factor beta receptor 2)
- RPS13 (ribosomal protein S13)
- RPL9 (ribosomal protein L9)
- RPS27A (ribosomal protein S27a)
- RACK1 (receptor for activated C kinase 1)
- RPL7 (ribosomal protein L7)
- RPL13A (ribosomal protein L13a)
- RPL36 (ribosomal protein L36)
- RPS29 (ribosomal protein S29)
- TAF15 (TATA-box binding protein associated factor 15)
- SET (SET nuclear proto-oncogene)
- RPS2 (ribosomal protein S2)
- P4HA1 (prolyl 4-hydroxylase subunit alpha 1)
- CEMIP2 (cell migration inducing hyaluronidase 2)
- FOXP1 (forkhead box P1)
- TPT1 (tumor protein, translationally-controlled 1)
- RPS27 (ribosomal protein S27)
- PROX1 (prospero homeobox 1)
- RPL34 (ribosomal protein L34)
- PERP (p53 apoptosis effector related to PMP22)
- NIPSNAP2 (nipsnap homolog 2)
- S100A9 (S100 calcium binding protein A9)
- RPS16 (ribosomal protein S16)
- FTL (ferritin light chain)
- B2M (beta-2-microglobulin)
- TM7SF3 (transmembrane 7 superfamily member 3)
- EEF2 (eukaryotic translation elongation factor 2)
- RPL18 (ribosomal protein L18)
- RPL10A (ribosomal protein L10a)
- OXR1 (oxidation resistance 1)
- KIAA0319L (KIAA0319 like)
- CDCP1 (CUB domain containing protein 1)
- GCC2 (GRIP and coiled-coil domain containing 2)
- UBE2B (ubiquitin conjugating enzyme E2 B)
- GFPT1 (glutamine--fructose-6-phosphate transaminase 1)
- TMEM41B (transmembrane protein 41B)
- EXOC1 (exocyst complex component 1)
- CMAS (cytidine monophosphate N-acetylneuraminic acid synthetase)
- MTDH (metadherin)
- GPR155 (G protein-coupled receptor 155)
- RPL5 (ribosomal protein L5)
- NUCB2 (nucleobindin 2)
- PTPN14 (protein tyrosine phosphatase non-receptor type 14)
- DCUN1D3 (defective in cullin neddylation 1 domain containing 3)
- RPS20 (ribosomal protein S20)
- RPS23 (ribosomal protein S23)
- RPLP0 (ribosomal protein lateral stalk subunit P0)
- NT5C3A (5'-nucleotidase, cytosolic IIIA)
- PTMA (prothymosin alpha)
- KIZ (kizuna centrosomal protein)
- ACBD3 (acyl-CoA binding domain containing 3)
- MINDY2 (MINDY lysine 48 deubiquitinase 2)
- RPL15 (ribosomal protein L15)
- RPS7 (ribosomal protein S7)
- PLAUR (plasminogen activator, urokinase receptor)
- ERRFI1 (ERBB receptor feedback inhibitor 1)
- NDUFV2 (NADH:ubiquinone oxidoreductase core subunit V2)
- BTBD9 (BTB domain containing 9)
- SOX4 (SRY-box transcription factor 4)
- TTC3 (tetratricopeptide repeat domain 3)
- DNAJC21 (DnaJ heat shock protein family (Hsp40) member C21)
- OGA (O-GlcNAcase)
- PRKAA2 (protein kinase AMP-activated catalytic subunit alpha 2)
- CHD9 (chromodomain helicase DNA binding protein 9)
- ZNF292 (zinc finger protein 292)
- TERF2IP (TERF2 interacting protein)
- PJA2 (praja ring finger ubiquitin ligase 2)
- ZSWIM5 (zinc finger SWIM-type containing 5)
- RLF (RLF zinc finger)
- EIF1 (eukaryotic translation initiation factor 1)
- RPL35 (ribosomal protein L35)

Decreased expression (100):
VCL, NAV2, INTS6, ROBO2, SLC2A1, CDH13, NFAT5, HSP90AA1, HNRNPA2B1, SLC38A2, CCND1, SLC2A3, LMO7, SDK1, PDE4D, DCBLD2, PTPRN2, EZR, MSI2, ACTN4, GMDS, HUWE1, LOC102724023, DDX5, SLC5A3,
RCOR1, ACTN1, PDLIM5, ANXA2, PPFIBP1, HDAC4, ASPH, SMURF2, CDK6, IMMP2L, MYH9, FLNB, KRT8, FYN, AGAP1, ATXN1, RBM39, UBAP2, AHNAK, PHLDA1, ACTG1, OSBPL3, ZSWIM6, VMP1, TNS3,
SPTAN1, IARS1, SYT1, LRPPRC, MYO1D, MKI67, CHST11, TBL1XR1, USP9X, ECT2, YWHAZ, TNIK, GNB1, DST, SPTBN1, TEAD1, TRMT11, LPP, KRT18, EGR1, CMIP, STK24, DOCK9, EXOC4, ITPRID2,
BCL2L1, KLF12, WDR43, CTBP2, WNK1, ROCK2, TMEM163, CDKAL1, RAD51B, EIF4G2, SMAD3, RAB7A, IGF1R, PPP6R3, CTNNA1, COBL, SKAP1, RUNX1, TBC1D8, FLNA, GATAD2A, ANLN, TFRC, ANKRD17, SLC1A5

Set: Pentamidine (isethionate)_SW480
Pentamidine (isethionate) perturbation in SW480 cell line (Tahoe Therapeutics)
